Organism: Mus musculus
Source: Enrichr library SysMyo Muscle Gene Sets
Set type: genes differentially expressed in disease samples or models against controls
Resource: http://sys-myo.rhcloud.com/

Down-regulated or lower (186):
9030612E09Rik, Abracl, Actr3b, Agtr1a, Ahr, AI464131, Alas2, Alox5, Apbb2, Apex1, Apln, Aplnr, Arhgap9, Asah1, Asb5, B2m, Basp1, C1qtnf12, Cacybp, Calm1, Cbr2, Ccnh, Cd34, Cd74, Cdc14b,
Cdk16, Celsr1, Cep128, Chek2, Cirbp, Ckm, Cks1b, Cmbl, Cngb3, Coq8a, Coro1a, Coro1b, Ctdnep1, Ctsc, Cyba, Cybb, Ahrr, D2hgdh, Dalrd3, Dbp, Dcakd, Dlat, Dnajc15, Dtx3l, Dtymk,
Eef1akmt1, Efnb3, Eif4e, Emp3, Hlf, Fam81a, Fblim1, Fgf13, Fkbp10, Fkbp4, Fscn1, Fyn, Gamt, Gca, Gga2, Ghr, Gimap4, Gimap8, Glrx2, Gnmt, Gpr155, Grb14, Gzmm, H2-Aa, H2-Ab1,
H2-D1, Hmgn3, Homer2, Hopx, Ifi30, Ifngr2, Igdcc4, Il10rb, Il15, Il17d, Immp2l, Inka1, Intu, Ipo13, Iqsec2, Irf9, Jam3, Kcnj8, Kcnn2, Klhl30, Krt222, Lbh, Lclat1, Limch1, Lingo3,
Lmo2, Ltbp1, Lxn, Lyrm4, Mamstr, Map2k6, Mboat2, Mcm6, Meig1, Meox2, Mpdz, Myh7b, Mylk4, Nmi, Myot, Naf1, Naprt, Ndufb10, Nipa1, Nr1d1, Nrep, Ntsr2, Nudt16l1, Nudt17, Osbpl6,
Pabir2, Pcbp4, Pcp4, Pdlim1, Pgam2, Pkia, Plxnd1, Pm20d1, Ppat, Ppm1j, Ppp2r3a, Prkra, Prrx1, Psmb9, Psme1, Pxdn, Pxmp2, Rab6b, Ramp1, Rpl3l, Scin, Scube2, Sh3glb2, Siva1, Slamf9,
Slc2a12, Slc36a2, Slc38a4, Slc41a1, Slc66a1, Smagp, Smap2, Smco1, Snai3, Snrpd1, Acat2, Sobp, St3gal4, St8sia4, Stab1, Stat1, Stk25, Tcea3, Tceanc2, Timd4, Tipin, Tmem25, Tmem86a, Tmx1, Tnfaip8,
Tnnt1, Top2a, Trdmt1, Tsc22d4, Tspan6, Ttc27, Tuba4a, Vti1b, Zdhhc9, Zfp428, Zfp799

Set: MGS972 Murine age9wk heart CHIP KO doxycycline treated v WT GSE59672
Study: GSE59672
